Organism: Homo sapiens
Source: Harmonizome dataset LINCS L1000 CMAP Signatures of Differentially Expressed Genes for Small Molecules
Set type: small molecule perturbation
Association: gene-small molecule associations by differential expression of gene following small molecule perturbation
Measurement: gene expression by L1000 assay

Increased expression (21):
- CDKN1C (cyclin dependent kinase inhibitor 1C)
- SERPINB2 (serpin family B member 2)
- PLTP (phospholipid transfer protein)
- ABCC4 (ATP binding cassette subfamily C member 4 (PEL blood group))
- EIF1AY (eukaryotic translation initiation factor 1A Y-linked)
- GRIA2 (glutamate ionotropic receptor AMPA type subunit 2)
- DST (dystonin)
- ADM (adrenomedullin)
- 1060P11.3
- SERPING1 (serpin family G member 1)
- FADS1 (fatty acid desaturase 1)
- PTGES (prostaglandin E synthase)
- CLU (clusterin)
- KYNU (kynureninase)
- BASP1 (brain abundant membrane attached signal protein 1)
- NR2F2 (nuclear receptor subfamily 2 group F member 2)
- HMOX1 (heme oxygenase 1)
- LTBP3 (latent transforming growth factor beta binding protein 3)
- AKR1C2 (aldo-keto reductase family 1 member C2)
- EML3 (EMAP like 3)
- AKR1C1 (aldo-keto reductase family 1 member C1)

Decreased expression (12):
- CA2 (carbonic anhydrase 2)
- CRABP1 (cellular retinoic acid binding protein 1)
- CRABP2 (cellular retinoic acid binding protein 2)
- CXADR (CXADR cell adhesion molecule)
- ENOPH1 (enolase-phosphatase 1)
- F2RL1 (F2R like trypsin receptor 1)
- PTN (pleiotrophin)
- RAB11FIP1 (RAB11 family interacting protein 1)
- RGCC (regulator of cell cycle)
- SCGB2A2 (secretoglobin family 2A member 2)
- TFF1 (trefoil factor 1)
- TPD52 (tumor protein D52)

Gene set: BRD-K98173387_-666_A375_6.0_h_10.0_um
